Set: ARL6IP4
Species: Homo sapiens
Database: Harmonizome dataset CM4AI KOLF21J CRISPRi Gene Perturbation Atlas
Description: ADP-ribosylation factor-like 6 interacting protein 4.  (NCBI Entrez Gene Database, 51329)
Set type: gene perturbation
Association: gene-gene perturbation associations by differential expression of gene A following perturbation of gene B
Measurement: gene expression by RNA-seq

Increased expression (232):
RHOJ, OR11H4, SLC6A7, NPAP1, ZNF503, CDH5, LIPN, SERPINA11, IGFL2, PLAGL1, DNASE1L2, EDAR, MYO7B, FAM90A26, NXPE1, CFAP99, PTPRH, RHOXF2, SLFN14, ERAS, PLCXD3, SLC22A11, SLC22A10, NRN1, UGT1A8,
PCDHB7, TCHH, TRPV6, CYP4F12, ADAMTSL5, TMEM217, SLC28A2, CX3CR1, MISP, CYP26A1, TAS2R19, ACOT12, ARHGEF11, TCAF2, MBD3L3, PAX3, APOA2, PRL, OLIG3, LILRB3, STAU1, TLX3, TAL2, REN, MPL,
NUBP1, CATSPERH, UNC93A, MGAT4D, SPI1, RHCG, LOC124903317, ELOVL3, OR2T8, RSPH4A, CYP2C9, C1QTNF9B, GBP4, ARX, HAO2, OR9H1, CIMIP4, LOC124903372, OR52P1, FYB2, TENT5D, CGB3, DYNC2I1, CCN5, DEFB108B,
DOK2, TSPAN1, PLD4, CLDN24, S100G, EXOC3L4, SPDYC, INSRR, OR2L5, ILK, CDK5, SCRT1, ALG10B, VCX3A, IL1RN, OR51M1, VSIG8, KL, RNF183, CCDC42, DLK1, PRG4, COX8C, GDF9, OOSP1,
FCER2, CIDEC, TMEM150B, F13B, CMTM8, PLA2G4D, OR3A1, ERMN, PHOSPHO1, MORC1, NCR3, MAGEB17, AQP10, CLEC1A, LST1, CROCC2, MYF6, QRFP, DHRS7C, SLFN12L, LRCOL1, CLC, C11orf16, HKDC1, PTPN22,
CDH19, IL36R, MAB21L3, COX7B2, UTS2R, CERK, SMIM23, VAV1, EDN2, POF1B, AQP8, FAM50A, CLRN2, ANKRD66, SIGLEC11, SYTL4, GALR2, CNGB1, CCDC70, NR2F2, RBP4, CCDC87, FCGR3B, GAS2L2, DDI1,
OR6J1, TEX26, CPLX3, CFI, OIT3, SPAG6, LOC102724877, LY6G6C, SERTM1, ANKRD46, R3HDML, AMPD1, SERPINB3, PSMA8, TMPRSS12, ZPLD1, ANXA1, HMGB4, ANXA8, RIN3, APOA5, ZNF398, ZNF648, BANF2, CACNG3,
CLCNKA, DISP2, ZDHHC21, HTRA2, ACTR1B, MLX, SLC24A3, GPRASP3, CFP, EPHA6, RGPD3, ZNRF3, CCL5, PPP4R2, UGT8, PLPP6, TOGARAM1, DUSP8, PSPC1, SORT1, ZDHHC22, MARCHF1, OXLD1, CNTNAP5, GPR160,
SUGCT, ZNF784, SNX5, PHIP, FLII, ROBO2, CLUL1, MZT2B, TTK, ATXN2, HAUS3, RADX, MROH9, SP2, ZNF169, EVL, C2CD5, FUNDC2, ADAT2, TBC1D8, PDXK, ACP3, HYOU1, CHD9NB, SENP2,
FAT3, CDH4, NTF3, MARK4, FTCDNL1, C6orf47, ARHGAP11B

Decreased expression (115):
SYNJ2, LAMTOR1, MRC1, CORO2A, VEGFB, RBP5, CD34, TMEM81, GPR179, CTNNAL1, TGM1, TSKS, ZBED6, PPEF2, PSORS1C2, RGL4, TNFAIP6, HCRTR2, DAO, EFHB, ARHGDIB, NHLRC1, ABCC8, MALL, PRELP,
CNTNAP4, CCDC68, NUDT5, KLRF1, SULT1A3, TMT1A, GABRA2, AATF, PROC, EPS15L1, CTSO, CFAP65, CCAR2, DCAF1, NPIPA6, LMOD2, CLEC20A, ISL1, TEKT2, STAMBPL1, GSDMA, AANAT, LRRC43, FIMP1, KLK6,
PRSS38, ADGRB1, SLC49A4, OSGIN2, CXCL14, LIF, NHSL1, CKMT1B, IVNS1ABP, MTCP1, DHX33, RBM8A, NDUFA13, KREMEN1, WASF1, KLF16, DENND2A, CYP3A43, TRABD, BRD9, XKR4, ESYT3, CLPTM1L, SEMA5A, MPPE1,
ALG3, KCNH1, ARL6IP4, SLC10A3, PANK1, TBL1XR1, UBE2V2, LZIC, TMEM242, CREBRF, GLRX3, RICTOR, CFAP36, ALDH1A1, PMEPA1, PCNX2, ABRAXAS2, SIGIRR, DHPS, VCP, ZFAND6, RBPJL, EIF4A1, GRIPAP1, NUDT3,
LRRFIP1, RMND1, CRYAB, BCL2L14, FANCD2, NCAN, MEX3C, BCHE, RAD9A, VPS53, PLCD1, LYRM2, ZNF800, LCMT1, TYW3
